CPC006 THP1 6H-as605240-10.0
Homo sapiens, Enrichr library LINCS L1000 Chem Pert

Set type: genes differentially expressed after treatment with a drug or compound
Resource: https://clue.io/

Up-regulated or higher (63):
IDUA, PGM1, HUS1, HLA-DRA, LILRB3, C6orf62, NR0B1, ATP8B2, ATG9A, IFT74, TANC2, ALG12, PUS7L, RPAP1, CCDC6, LINC00472, YWHAE, H2BC8, ISG20L2, KLK13, ZNF83, CCND2, ZNF821, AK2, NR0B2,
GOLGA2, APMAP, KLHDC10, LPAL2, CALU, ALG8, OTUB1, PPP2R5D, MARS1, NRG1, NR2E3, PAIP1, BAX, DNTTIP2, HUNK, COPS8, ADAMTS7, ARPC2, CDC14B, TFPI, TMEM230, CLEC1B, NFIB, DPT, CDKN1C,
DICER1, KCNJ16, ALDOA, ARHGEF17, JAG1, MRM2, ALDH1A2, ALDH9A1, TCP10L3, PLEKHH3, DDX19A, NPAS1, ENPP1

Down-regulated or lower (37):
- ADAMTS12 (ADAM metallopeptidase with thrombospondin type 1 motif 12)
- AGAP2 (ArfGAP with GTPase domain, ankyrin repeat and PH domain 2)
- AGFG2 (ArfGAP with FG repeats 2)
- ALX3 (ALX homeobox 3)
- APOC4 (apolipoprotein C4)
- BCL7A (BAF chromatin remodeling complex subunit BCL7A)
- BRCA2 (BRCA2 DNA repair associated)
- CA4 (carbonic anhydrase 4)
- CASP6 (caspase 6)
- CDH19 (cadherin 19)
- CDK7 (cyclin dependent kinase 7)
- CFLAR (CASP8 and FADD like apoptosis regulator)
- CHRNA3 (cholinergic receptor nicotinic alpha 3 subunit)
- CRHR2 (corticotropin releasing hormone receptor 2)
- DDR1 (discoidin domain receptor tyrosine kinase 1)
- DDX5 (DEAD-box helicase 5)
- DSCC1 (DNA replication and sister chromatid cohesion 1)
- DUSP4 (dual specificity phosphatase 4)
- FBN1 (fibrillin 1)
- FBXO9 (F-box protein 9)
- GM2A (ganglioside GM2 activator)
- HDAC6 (histone deacetylase 6)
- HSF1 (heat shock transcription factor 1)
- HSPA1A (heat shock protein family A (Hsp70) member 1A)
- IKBKB (inhibitor of nuclear factor kappa B kinase subunit beta)
- MRPS2 (mitochondrial ribosomal protein S2)
- NIPSNAP2 (nipsnap homolog 2)
- PAGR1 (PAXIP1 associated glutamate rich protein 1)
- PAX8 (paired box 8)
- PIK3C2B (phosphatidylinositol-4-phosphate 3-kinase catalytic subunit type 2 beta)
- PSMB10 (proteasome 20S subunit beta 10)
- PTPRK (protein tyrosine phosphatase receptor type K)
- RNMT (RNA guanine-7 methyltransferase)
- SMNDC1 (survival motor neuron domain containing 1)
- TIMM9 (translocase of inner mitochondrial membrane 9)
- ZXDB (zinc finger X-linked duplicated B)
- ZXDC (ZXD family zinc finger C)
